Organism: Homo sapiens
Source: Harmonizome dataset Tahoe Therapeutics Tahoe 100M Perturbation Atlas
Set type: drug perturbation
Association: gene-drug perturbation associations by differential expression of gene following drug perturbation
Measurement: gene expression by RNA-seq

Increased expression (100):
GPRC5A, PLEC, CEMIP, HSP90AB1, APLP2, MSN, CLU, NFATC2, MYH9, ARRDC3, KCTD12, FOXP1, KTN1, NCOA3, NAMPT, KRT17, KRT6A, RPL3, TMTC2, NIBAN2, CTNNA1, SKAP2, ATP1B1, TGM2, SOD2,
HIVEP2, DNAJA1, STC1, SCD, SLC6A6, PLEKHA1, UBE2H, NBEA, DHRS3, RNF19B, SLC45A4, MCL1, FNDC3B, DDX60L, BRD2, TNFAIP2, SMG1, CCNL1, DDX3X, TPM3, FLNA, UBR5, SEPTIN9, NBAS, EHBP1L1,
SLC5A3, CDC42BPA, FN1, PDLIM1, TBC1D5, NFKBIZ, RERE, CAMK1D, NCOR2, ARHGAP23, ALDH1A3, PRELID2, XPO1, ACBD3, ARL6IP1, TMEM245, TNIP1, EIF2AK2, DSCAM, GRAMD1B, SERPINB5, TRIP12, SHC1, NUMA1, FXR1,
HUWE1, ADAMTS1, CYP1B1, MKRN1, TMF1, SMARCA1, BBS9, HMGCS1, EEF2, IBTK, NAB1, PRRG1, KIAA1217, CYB5B, ATM, PLEKHA4, DYNC1H1, FAT1, FLG, FOS, EGLN3, MINDY2, EHF, PFKP, CLIC4

Decreased expression (100):
GAPDH MT2A TMSB10 CD55 TPT1 RPS6 RPS21 RPS8 S100A10 RPLP2 RPLP1 SLC35F3 PTMA PALM2AKAP2 TIMP3 RPL11 TRIO PODXL CD44 IL1RAPL1 CAV1 RPS19 MTSS1 RASAL2 HLA-B
IFITM3 RPL37 RPS13 KCNMA1 LAMC2 FLNB HIVEP3 RICTOR ST3GAL6 PGK1 RPS3 RPS24 RPL34 RPL35A RPL37A RPL12 MEF2A RPL23 S100A9 RPS25 RPS27A RPS12 GNAS RPL30 IFITM1
YWHAB RPL19 S100A6 TMSB4X RPL32 VCL PRSS23 RPL26 AHNAK RPL36 H1-0 PLS3 NAV2 KCNK1 RPL5 RPL28 ADAMTS16 LOC112694756 RPL8 RPS29 SH3BGRL3 RPL7A RPL35 RPS27 LDHA
FTL RPL17-C18orf32 TM4SF1 ACTG1 BCAR3 ITGBL1 MACF1 ATP5F1E ALCAM RPS20 F3 RPS16 IFI16 B2M RPL9 DCBLD2 ASAP1 HM13 PSD3 RACK1 RPS14 MYO10 CSTB S100A2 RPS23

Gene list: Meloxicam_Hs 766T
Meloxicam perturbation in Hs 766T cell line (Tahoe Therapeutics)
